Organism: Homo sapiens
Source: Enrichr library LINCS L1000 Chem Pert
Set type: genes differentially expressed after treatment with a drug or compound
Resource: https://clue.io/

Up-regulated or higher (27):
GPR22 NXT1 ASMT KLF9 CCDC40 PDGFA BFAR ATXN7L1 DCP1A CASP10 GAP43 VCAN ARPP19 BABAM2 AZI2 YJU2 CCDC33 ARL3 CD3G ARHGAP35 HEMK1 CD4 CEP57 REX1BD CDK10
LAGE3 MAP1A

Down-regulated or lower (59):
ACSF2, ADAM23, ADAMTS7, ADCK2, AKT1, ALDH3A2, API5, APMAP, APOL1, BNIP3, CALU, CCDC81, CDK7, CDKN2D, CRYGB, CRYGC, CXCR5, CYBB, DCAF11, DCAF6, DTL, DTX2, ECPAS, FGA, GABPB1,
GNG5, GRM1, H2BC5, H2BC8, HBS1L, HDGFL3, HMBS, HMOX1, HTR2C, HTR3A, IFNW1, IKBKB, IPO7, JMJD7, KIAA0319L, KLHL20, MCTP1, MFNG, NAV2, NCAPD2, NPAS2, NPM1, NPR1, NPR2, NR4A3,
OGFRL1, PPIA, PRAF2, PTPRC, PVR, RIPOR1, SYTL2, TM9SF2, ZWINT

Set: CPC002 VCAP 24H-gyki 52466 hydrochloride-10.0
